# BRD-K68038686_-666_HEPG2_6.0_h_10.0_um

Organism: Homo sapiens
Source: Harmonizome dataset LINCS L1000 CMAP Signatures of Differentially Expressed Genes for Small Molecules
Set type: small molecule perturbation
Association: gene-small molecule associations by differential expression of gene following small molecule perturbation
Measurement: gene expression by L1000 assay

Increased expression (59):
- WARS1 (tryptophanyl-tRNA synthetase 1)
- TFPI2 (tissue factor pathway inhibitor 2)
- CX3CL1 (C-X3-C motif chemokine ligand 1)
- RGCC (regulator of cell cycle)
- VCAN (versican)
- COL4A1 (collagen type IV alpha 1 chain)
- OLFML3 (olfactomedin like 3)
- CA12 (carbonic anhydrase 12)
- TPD52 (tumor protein D52)
- CXCL9 (C-X-C motif chemokine ligand 9)
- ITGA6 (integrin subunit alpha 6)
- G0S2 (G0/G1 switch 2)
- AREG (amphiregulin)
- CEACAM6 (CEA cell adhesion molecule 6)
- 1060P11.3
- PLN (phospholamban)
- MYO1B (myosin IB)
- ALDH1A1 (aldehyde dehydrogenase 1 family member A1)
- NGRN (neugrin, neurite outgrowth associated)
- CXCL14 (C-X-C motif chemokine ligand 14)
- CDH1 (cadherin 1)
- IDE (insulin degrading enzyme)
- CDKN1B (cyclin dependent kinase inhibitor 1B)
- SORBS1 (sorbin and SH3 domain containing 1)
- ADGRL2 (adhesion G protein-coupled receptor L2)
- DNAJB9 (DnaJ heat shock protein family (Hsp40) member B9)
- EDNRA (endothelin receptor type A)
- SVIL (supervillin)
- CES1 (carboxylesterase 1)
- CD200 (CD200 molecule)
- DDIT4 (DNA damage inducible transcript 4)
- CANX (calnexin)
- CXCL12 (C-X-C motif chemokine ligand 12)
- CXCR4 (C-X-C motif chemokine receptor 4)
- GUCY1A1 (guanylate cyclase 1 soluble subunit alpha 1)
- WLS (Wnt ligand secretion mediator)
- CSGALNACT1 (chondroitin sulfate N-acetylgalactosaminyltransferase 1)
- FBLN1 (fibulin 1)
- SCGB2A1 (secretoglobin family 2A member 1)
- ADA2 (adenosine deaminase 2)
- ITM2A (integral membrane protein 2A)
- NRP1 (neuropilin 1)
- PDZRN3 (PDZ domain containing ring finger 3)
- TACSTD2 (tumor associated calcium signal transducer 2)
- HERPUD1 (homocysteine inducible ER protein with ubiquitin like domain 1)
- NDN (necdin, MAGE family member)
- CHST15 (carbohydrate sulfotransferase 15)
- CDH5 (cadherin 5)
- ACKR3 (atypical chemokine receptor 3)
- GRK5 (G protein-coupled receptor kinase 5)
- KCNK3 (potassium two pore domain channel subfamily K member 3)
- COL14A1 (collagen type XIV alpha 1 chain)
- FRZB (frizzled related protein)
- CDC42EP3 (CDC42 effector protein 3)
- SCNN1A (sodium channel epithelial 1 subunit alpha)
- SFRP4 (secreted frizzled related protein 4)
- PLXNC1 (plexin C1)
- COBLL1 (cordon-bleu WH2 repeat protein like 1)
- PCSK5 (proprotein convertase subtilisin/kexin type 5)

Decreased expression (25):
COCH, CD59, POLD4, CLU, SLC16A3, SYNGR2, TXNIP, RGS13, HSPA8, DUSP10, IFI6, ENC1, IKZF1, CX3CR1, DHRS2, CDKN2A, S100A2, LIMCH1, RCAN1, TLR4, DSP, TRIM2, WSB2, TYMP, TENT5A
